Gene list: ciclacillin-3800
Species: Homo sapiens
Database: Harmonizome dataset CMAP Signatures of Differentially Expressed Genes for Small Molecules
Set type: small molecule perturbation
Association: gene-small molecule associations by differential expression of gene following small molecule perturbation
Measurement: gene expression by microarray

Increased expression (99):
ABCA2, ABCC9, ABCG1, ACE2, AFF2, AQP9, B3GAT1, BMP8B, BST1, BTN3A2, C22orf46P, CA9, CALCR, CCNP, CEACAM3, CLCA2, CNKSR2, COL11A2, CPA2, CPN2, CSNK1G1, CT55, DCAKD, DHX34, DMPK,
DOCK6, FOLR2, FRZB, GALR3, GDPD2, GFER, GFI1, GOLGA6A, GRM8, GZMK, HLF, HRG, HSPA6, INTS1, IRAK3, KANSL1L, KLHL18, KREMEN2, L3MBTL1, LAG3, LARP7, LAT2, LRAT, LTB4R, MEG3,
MIA2, MINAR1, MLANA, MNMIP1, MUC8, MYO15A, NRCAM, NTRK2, OCM2, OR2B6, PCDHA3, PDIA2, PDPN, PHLPP2, PIGO, PML, POU5F1P3, PPBP, PPP1R37, PRTN3, PSG11, PTGER3, PTGIS, RBBP4, RGS9,
RIPOR2, RNF126P1, RUNX1, SCRT1, SEMA3B, SLC22A1, SLC24A1, SLC4A7, SPIB, STAB1, SULF1, SYNDIG1, TAF5L, THTPA, TMEM176A, TNFRSF8, TRAPPC9, TRIM15, TRPV4, TSPAN8, USP2, VWA5A, WIF1, ZMAT4

Decreased expression (99):
ABCA7, ACADS, ADAP2, ANKZF1, ANXA2P1, ARHGEF28, BAHD1, BBC3, BET1L, C3, CACNA2D2, CCNJL, CCNO, CD82, CDKN1A, CHRNA9, CLSTN3, CPPED1, CXCL3, DHRS9, DNM3, DOK5, DSPP, EGFL7, ELOVL4,
ETNK2, FGD1, FLJ21369, GABRB2, GLB1L, GNG4, GNG7, GPRASP3, HHAT, HOXA6, HOXA7, IL1RAPL2, KCTD17, KIF16B, KLC2, KLHL25, KLHL36, LHPP, LIMS2, LRP2, LRRC15, LY6G5C, MACF1, MAGEA5P, MMP10,
MTA2, NDNF, NOD1, NPIPB15, NR1H4, NTSR1, PADI1, PARD6A, PCDHGB5, PICK1, PIM2, PLEKHM2, PLXNA3, PMCHL1, PPP1R14D, PREX2, PRF1, PSORS1C1, RASL11B, RELB, REM1, RNF122, RPH3A, S100A3, SELL,
SEMA7A, SH3GLB2, SLC2A9, SLC9A5, SPTBN2, SYCP2, TBX19, TESK1, TFCP2L1, TMEM62, TRPM4, TSC22D4, TUBA4B, TUT1, WDR62, ZFHX2, ZNF219, ZNF234, ZNF334, ZNF37BP, ZNF41, ZNF446, ZNF573, ZNF74
